# GSE134068 HighQual-vs-LowQual Hs Islet

Organism: Homo sapiens
Source: Enrichr library Diabetes Perturbations GEO 2022
Set type: genes differentially expressed in disease samples or models against controls
Resource: https://appyters.maayanlab.cloud/#/Gene_Expression_T2D_Signatures

Up-regulated or higher (159):
MT1B, CRH, VWA3A, RHOXF2B, PGA5, MAFA, FAM163A, SYNGR4, CAPN13, PLGLB2, CROCC2, MRGPRE, GNG4, IL13RA2, NPPA, ZACN, TEX11, CFAP47, STX1A, SYN1, LMO1, OPRD1, PRG4, SIX3, VGF,
LRRC10B, KRT16, GREM2, MT1H, SLC5A4, IQSEC3, PPY, OXGR1, SELP, OR52E8, ZNF831, SYT7, GPR149, CGA, TFF3, VWA5B2, TPSAB1, OPCML, SYT5, ISL1, SPDYE2B, NCAN, CRYBA2, MT1G, TCP11X1,
FEV, TDRD5, ALK, TAC1, TFF1, IHH, SLC6A17, PENK, FNDC9, KCNK17, G6PC2, F2RL3, PTPRT, INHBA, APOH, KLHL1, MMP1, PABPC1L2A, IL33, VWC2L, TWIST2, STON1-GTF2A1L, SCG2, P2RX2, SUPT20HL1,
RFX6, GAD2, SLC7A11, FCN3, NR0B1, RGPD1, ADGRG3, OR52E5, AMY2A, RBFOX1, AHRR, FMN2, TRIM40, PTGS2, UNC13A, GDF1, CYP1B1, SELE, PAX6, SLC18A2, MAGEA8, DNAJC5G, SHISA2, AMBN, NFASC,
FOXF1, TBC1D3D, RET, THBD, PGA4, MT1X, GNAO1, NAT8, INA, SLC6A19, CTAGE6, BMP5, STAP1, OR6A2, NPIPB9, SYCN, CDK5R2, PCDHB8, CFAP144, PCDHB7, MSMB, MT1E, ATP4A, SLC38A8, CFAP126,
GLRA1, TMOD1, LRFN2, NGB, MYL7, GAGE12F, PEG10, HLA-DRB3, TEX29, NKAIN1, GRM4, KCNA6, CYP1A1, FGF19, SSX7, CCL26, MUC5AC, NPTX2, NDUFC2-KCTD14, AADAC, ADCYAP1, TIPARP, KCNK16, FBLL1, UCN,
IL11, PAX3, PGC, MT2A, ACAN, SUPT20HL2, GAGE12G, DGKB, HTR1F

Down-regulated or lower (195):
ACSS1, ACTL7A, ADH1A, ADH1C, ADORA1, AGR3, AKR1C4, ALB, ALDH3B2, AMHR2, ANKRD30BL, APCS, AQP1, AQP9, ASAP3, ASPM, ASTL, ATP10B, BBOX1, BCL2, BIRC7, BLNK, BMP4, BUB1B-PAK6, C4A,
C4B, C4BPA, C6, CAPN6, CCDC102A, CCL20, CDC42EP5, CDSN, CEACAM4, CERS3, CFB, CFTR, CITED4, CLCNKA, CLDN24, CLDND2, COL11A1, CRCT1, CSF2, CTAGE4, CX3CL1, CXCL11, CYP24A1, CYP2W1, CYP4B1,
CYP4X1, CYS1, DKK4, DUSP9, ENTHD1, EPN3, EYA2, F8A2, FEZF2, FGD3, FGFR3, FGL1, FIBIN, FMO1, FMO2, FMO4, FOXB2, FREM2, GGT1, GGT6, GJB2, GPA33, GPRIN2, GSDMC, GSTA1,
GSTA2, GUCA1C, HABP2, HKDC1, HLA-DRB5, HOXC12, HPD, ITPKA, KCNIP3, KCNJ16, KCNS3, KLHDC7A, KLK11, KRT75, LAMP5, LGALS2, LGALS9C, LIPM, LPA, LPAR5, LTB, LTF, LYZ, MAL, MAPK15,
MFRP, MMEL1, MMP12, MMP13, MMP8, MROH9, MUC15, MYOZ2, NDRG2, NGEF, NOS2, NOTUM, NPPB, NPY1R, NR1H4, NRAP, NRTN, NT5C1A, NTSR1, NXF3, OPRL1, OR10G6, OR10G7, OR10S1, OR4D5,
OR6T1, OR8D4, ORM1, OTC, OTOP3, PAH, PALM3, PDGFD, PKLR, PPP1R1B, PRR15L, PRSS56, PSCA, PTGDR, RASSF9, RBBP8NL, REG3A, RFPL4A, RIMS3, RNF186, RSPO4, S100A7, S100A8, SAA1, SACK1A,
SALL3, SBSN, SEMA5B, SERPINA5, SERPINA7, SFRP5, SFTPA2, SLC13A1, SLC13A2, SLC17A8, SLC26A9, SLC30A10, SLC38A3, SLC3A1, SLC6A1, SLC9A3, SLITRK5, SNCAIP, SORCS1, SPNS3, SPP1, SYT6, TMEM139, TMEM225, TMEM72,
TMPRSS11E, TMPRSS3, TOP2A, TP63, TPST2, TRIM17, TRIM50, TRIM74, TSPAN8, UGT2B15, VCAM1, VGLL1, VSIG10L, WFDC2, WNT5B, YPEL4, ZG16B, ZIC5, ZNF311, ZNF804B

Study: GSE134068
